Organism: Homo sapiens
Source: Harmonizome dataset Sci-Plex Drug Perturbation Signatures
Set type: drug perturbation
Association: gene-drug perturbation associations by differential expression of gene following drug perturbation
Measurement: gene expression by RNA-seq

Increased expression (500):
SLC39A6 ERBB4 SDK1 SLC7A2 INPP4B ELP2 JMJD1C TMBIM6 PABPC1 SEMA3C RERE COX6C CLTC TFF1 PMEPA1 TRIM33 PBX1 XBP1 PATJ ZCCHC7 DIP2A ASAP2 SMARCC1 CADM1 ARIH1
GPC6 DLG1 SCUBE2 LARP1 SPPL2A THBS1 DDX17 EPCAM BCAS3 RPSA NEBL BCAS4 TLK1 RPLP0 HIVEP3 GOLGB1 MYO5C RPS16 ELOVL6 TTC28 NRG3 SH3BP5 EPHA4 NT5C2 CST3
SULF2 PRKCE P4HB PARD3 MECOM VPS72 GLCCI1 PPM1H DNMBP GREB1 SLC12A2 GNAS RPS7 UBE2E2 TMEM164 GFRA1 MSI2 MLEC EEF2 NFIB BMP7 NFATC3 MAST4 REV3L ARL15
NCOA3 SCRN1 UBE2J2 GREB1L RPL18 SAE1 VWA8 ERC2 KIF5B DPH6 COL4A5 RPS2 SYNCRIP PIGU GNB1 NAA25 SHANK2 EIF4G3 MTA3 SEZ6L2 SLC1A5 PCED1B FAF1 MED12L DOP1B
KRT19 CHD4 FRYL ZMYND8 PTMA LARGE1 PDIA3 ZMIZ1 CTNND2 MLLT10 COBLL1 TRIP11 FCHSD2 RABEP1 NCAM2 RAB3D ITPR2 PTPRA BABAM2 COA1 HERC2 UBE2K ASTN2 HM13 STC2
TACC1 BDP1 ARMC9 NRCAM THOC2 ROCK2 RICTOR PDS5B NUCKS1 POLR2A ACBD6 NOTCH3 RNASE3 PIK3CA HOOK3 MGMT FNBP1L ARHGAP12 DNAJC3 MPHOSPH8 RBL1 ESYT2 NACA RPN2 MACROD2
CUTA PEX14 ARID1B GMPS HERC4 CAPZB SEPTIN9 ATXN7 VPS13B RRAS2 SMG6 ATP6AP1 SNRNP200 ATXN7L1 RPS17 TRIO PTPRF SERPINE1 BRIP1 ADD1 SHISA5 CALR PLCB4 CLDN3 SLC4A7
NUDCD3 CALM1 CAMKK2 MROH1 EXOC6B SGCG RBPMS RACK1 LDLRAD4 APOD SMURF2 ANO6 R3HDM1 STK38 SMC4 CD24 SRP72 COMMD1 HACD2 ASCC1 JARID2 LAMTOR1 S100A11 GAK CATSPERB
KTN1 ABHD18 MARVELD2 PDPK1 BCKDHB C2CD5 TUFM CDC27 EIF3I SFMBT2 PRICKLE2 IGSF3 DIAPH2 MAP3K1 ANKRD17 ATXN3 FAF2 ATP9A SYT1 SCAPER PDCD4 KHSRP CDK19 AMFR MAN1B1
NOL10 RPL18A MARK3 ZDHHC9 DNAJC1 PERP SLC39A11 USP48 SAP130 PCNX1 KDM4A ORC5 STARD13 FBXO22 RBM47 WIPF1 CNOT10 LARP4 PSME4 ARID2 CLASP2 RPRD1A SMARCA2 MNAT1 TRIR
ABL1 FGF12 LURAP1L PPP1R12B DTNA CMYA5 BCL7A ANAPC5 CEP350 TTC3 PTPN2 ITPK1 B3GALNT2 ZNF678 CLNS1A TOGARAM1 ERC1 INSIG1 GBE1 WDFY3 TRAPPC12 ERBIN ADAM17 R3HDM2 THADA
TIMP2 PIP5K1A PCF11 SP3 LGALS3 SLC16A6 HMGN1 ARHGAP29 TTF2 NR2C2 CA12 BMP2K ABI2 CLIP1 CDC42SE2 LEO1 PRMT2 CHPF DCAF11 NCOR1 PRC1 GALNT6 ITFG1 MGRN1 PCNX4
CREBBP CTNNA3 KDM4C RALGAPA1 DIAPH1 CAPRIN1 PRPF38B SLC41A2 MYO16 ATRX CFDP1 NRP1 PCSK6 UBE2N BPTF MYCBP2 EPS15 SLC38A2 POMP H3-3B TMOD3 CAMK1D PRXL2A COXFA4 CCN5
FOXJ3 TPT1 FAM234B TTC1 MAPKAP1 ARID5B NTN1 ELF2 PRKRIP1 TTC8 FBXO34 NSMCE1 H6PD AFTPH SLC19A1 GNA13 SNRNP40 TSPAN13 TNPO3 PRKDC SLC20A2 MNX1 LUC7L TOB1 DYNC1LI2
RBL2 KDELR1 THOC7 CIZ1 SLC25A13 VPS45 RABGAP1L SMAD2 COX5A TM9SF2 FBXO31 EIF2S2 HECTD1 PTEN COPB1 HSPD1 RAMP3 SMC1A KIDINS220 RPS28 KCNK6 RAB3GAP1 AGR3 RAB9A RIMS2
PAFAH1B3 NQO1 PPP6C CRTAP CRKL VPS29 SRSF4 ERGIC3 LRP8 NPEPPS YAF2 NUDT5 IPMK GATD1 PPM1A RBM41 SF3B2 CROCC TRPC4AP CDK5RAP2 AP2B1 WDR59 DPYD ETNK1 RORA
GAPVD1 COL4A6 SUCLG1 GNA14 SART3 MCEE EIF2AK4 LPCAT3 ATP6V1G1 SLC26A2 RANBP17 SENP5 ZNF675 ARHGAP21 SQLE COG1 GPAA1 PRIM2 PHYKPL TRIM8 PAPSS2 SMIM44 AKAP10 WDR43 KLHDC10
VKORC1 RNF149 GNB5 TSPAN15 DYNC1H1 TTC39C RALGPS1 SMG9 CHEK2 TPGS2 MAPK3 TRAPPC10 SPG11 DGKH ANKRD36 ST8SIA4 GRIK5 ANKRD12 SPPL3 SNTB2 FBL TET1 MTCH2 GPALPP1 CAMK2G
EMP2 STAT3 MYO19 PCDHB16 NOPCHAP1 AKAP9 RSU1 CRYBG1 RAB14 CUL3 TMEM117 GMDS EYA3 ACTR2 ARRDC1 KIAA0586 NDC1 ARHGAP24 GLG1 LRRC28 VEZF1 CMBL SSX2IP ZNF43 CLOCK
MYO9B CLDN7 MADD HDAC7 MIMS2 ZNF91 ANKRD50 TMEM87A KIF3C CHD1 ANKRD13C NPR2 DDX5 HNRNPK FIGN UBR1 POLR2G CISD2 CERS6 RPL36AL SCAF4 ABHD2 LTAP1 SLC39A14 PLEKHH1

Decreased expression (500):
KRT8, YWHAZ, TPM4, IFI6, HSPB1, ACTN4, PARD6B, POTEF, ESR1, APBB2, CHD6, PPM1D, THSD4, B4GALT1, RPS6KB1, CELSR2, CCND1, LOC112694756, LMNA, TRIM37, AREG, HIF1A, GRHL2, NCOA2, LRP1B,
OSBPL10, RPLP1, NFAT5, STAT1, RPL30, JUP, PTGES3, UBR5, TPR, RAB11FIP1, PACS1, SERINC5, ATXN1, RPS21, TLK2, YY1, PLCB1, SPAG9, PPP6R2, ENO1, RABL6, TMSB4X, EVL, PPP1R21, INF2,
UBE2D3, HLTF, CSDE1, MED13, ETFA, ZNRF1, SPTSSB, SMIM14, CBX5, ELOF1, IDH2, MYH9, DSCAM, HSP90AA1, GTF2IRD1, RAPGEF1, SKA2, NECAB1, VMP1, ASCC3, MRPL13, GAN, PHIP, GSPT1, KIAA1671,
SPATS2, GNGT1, TPM3, LMBR1, KRT18, RPS15, SVIL, PPP2R5E, WDR70, CFAP44, CLASP1, ADAMTS19, LARP4B, NRIP1, METTL2A, GABPB1, ZNRF3, UBB, FLNA, AK1, ZNF652, BCLAF1, XPO1, LLGL2, TPD52,
GRB2, POLK, CHCHD2, LITAF, RAD51C, PAFAH1B1, AGR2, GLI3, BAZ1A, ENSA, TOM1L2, KANSL1, UBL3, PKP4, MYO6, SMYD3, SMAD3, PPFIA1, SARS2, RPL12, UBAC2, ITGB4, SYNRG, HMCN1, CDC42BPB,
SLC9A7, KMT5B, NECTIN2, FAM168A, EP400, EIF2AK2, ITPRID2, BCL2, HPCAL1, CMC2, RPL32, VKORC1L1, GINS1, RTN4, SIN3A, KHDC4, ANXA2, XRCC5, PSMA7, TPM1, NSD1, CC2D1A, FDPS, MYO10, CADPS2,
PSMC5, MCM4, IDI1, TRRAP, PRR11, UBC, PRAG1, ILF3, DNAJB6, BTBD7, FAM91A1, AKIRIN1, ADGRG6, RPS14, N4BP2L2, RPN1, GTF3C2, MARCHF7, ARHGAP10, H1-10, PAN3, CAMKMT, SQSTM1, CCDC57, EEIG1,
STAU1, ZNF431, PPCDC, RAPGEFL1, SOCS4, SLF2, TXN2, RALY, DPM1, MTG2, EEIG2, NRBP1, SPIDR, ZNF398, KPNB1, PKM, WAC, ZFP36L1, HIP1, TAC4, VASP, NUDCD1, ZNF217, FZR1, MDM2,
DCDC2, RPL28, UNK, PIK3R1, RNF13, EFNA5, RPL38, CHURC1, ANAPC16, LSR, PKNOX1, CSRP1, NHERF1, UBAP2, PDSS2, CBR4, ABR, FMN1, MVD, ARHGEF28, SCAF11, PTRH2, UBE4A, USP13, S100A10,
TMPO, CBX1, SRBD1, EPB41L5, USP34, IVD, SLC9A2, DHX32, MYO1D, ADARB1, OSBPL2, FAM120B, ISG15, EIF4G2, MDM4, RPS25, UBE2G2, ASH1L, HACD3, CPSF1, ABCA12, VHL, AFAP1, CDK17, VPS41,
PSMB7, ADCY9, HNRNPM, MLXIP, LRCH1, EXD3, QKI, NT5C3A, NAV1, ECE1, SENP6, DST, SETDB1, APP, TNPO1, PRPSAP1, IGF1R, PTP4A2, DNAAF9, PSMB1, BRD4, SFPQ, SURF4, SERF2, MKLN1,
NR4A1, APPBP2, CNOT4, UBE3D, KIF21A, UBXN7, IQCE, CLTB, PPDPF, DOCK4, GNB2, AKR7A2, SNRPB, SIK3, GSE1, UQCRC1, CTSA, NDUFC2, HUWE1, MTCL2, THRB, TAMM41, AOPEP, HNRNPAB, CTSD,
SPTAN1, ZZZ3, GPATCH2L, RPS19, C6orf89, TRIM27, H2BC5, PRNP, HNRNPC, ZBTB7A, CLIC4, FBXO33, CAPNS1, SMG7, SUPT6H, RRP1B, MTDH, TNPO2, RARS1, TIMP3, PTPN13, DTNBP1, EEF1A2, IPO11, BCL2L1,
MAP4K4, THUMPD1, NDUFS1, ANKS1B, FAM20B, TUBGCP2, MAP3K2, INPP5F, RPL36, SEC23A, TMEM41B, FBXL20, AP3B1, SCCPDH, APTX, EHD1, RASSF8, SDCCAG8, RAB7A, PPP1CA, ATP2C2, NPTN, RAB21, HCFC1, RARA,
TAF7, FUT8, SH3D19, NDFIP1, RAB31, GPBP1, NCKAP5, PLEKHF2, SORT1, SLC17A5, AHNAK, ZFHX3, RSL1D1, EZR, TMSB10, GTF2F1, DCPH1, SLC6A4, PHF14, PGM3, CTNNB1, ITSN2, C3orf38, TJP2, NGLY1,
PSEN1, BICD1, ZNF33A, UBA1, TOP1, RHPN2, DPY19L3, NDUFB9, AVL9, PDZRN3, TUBA1B, SRSF2, NBEAL1, MAD1L1, SLC9A1, MRPL57, PPP2R3C, NUP210, SLC2A10, AGAP3, PPP2R2A, SKAP2, CYP20A1, MBTPS1, ERGIC1,
UBE2H, STX8, HRNR, SLC30A5, RPL29, MED15, TUBB4B, CD46, MMS19, NXNL2, XRN2, NARS2, TAPBP, CHST15, STX4, VCL, RNASEH1, ZER1, SUMO1, CRIP2, ZNF148, REPS2, SFMBT1, PTPRJ, RTF2,
MIDN, USP9X, TMEM59, ZNF367, RUSF1, FBXW11, KIAA1958, KLF6, SWI5, RIN2, CCT4, SH3GLB2, ROCK1, CNBP, TP53BP1, MREG, HS3ST3A1, SPATA7, CLDN4, TBL1XR1, ARFGEF3, SUPT5H, KHDC1, DLC1, ORC3,
DMXL1, XRCC6, FBXW4, NALF1, MAP2K4, CDK4, SMU1, ITPKC, CPA6, LRRC58, ZNF260, RPS9, DDX42, GPATCH1, USP47, RHOC, SYPL1, ZNF638, RCOR1, DOT1L, ZIC1, ZNF804B, CSE1L, UBE2L3, CASP8AP2,
PDE7A, STAT6, ATG2B, PPP1CC, ATOSA, MZT2A, TBC1D1, COG5, PPP4R1, WDR41, CCDC142, USP37, USP11, AFG2A, HIBADH, PSMD14, RBM14-RBM4, RSRP1, BAZ1B, CCDC6, SCAI, ECPAS, IQANK1, HNRNPF, NPIPB4

Set: MCF7_Obatoclax Mesylate_10nM_24h
Obatoclax Mesylate 10nM perturbation in MCF7 cell line at 24h timepoint (Sci-Plex)
